Organism: Homo sapiens
Source: Enrichr library LINCS L1000 Chem Pert
Set type: genes differentially expressed after treatment with a drug or compound
Resource: https://clue.io/

Up-regulated or higher (170):
AASS ABCA1 ABCA4 ABCC6 ABCC8 ACO2 ADAM11 ADAMTS7 ADAMTS8 ADCY2 ADH5 AK2 AKT1 ANK1 ANP32A ANP32E APEH APMAP APOE APPBP2 ARHGAP33 ARHGAP35 ARID1A ARIH1 ASIC2
ASMT ASMTL ATN1 ATP5MJ ATP8A1 AURKA AVEN B9D2 BABAM2 BAG4 BCLAF1 BMP1 BMP10 BUB1 C11orf71 C1orf35 C5 CACNG5 CALM1 CALU CAPRIN1 CASKIN2 CASP10 CASP6 CAT
CBLL1 CBX3 CCDC25 CCDC59 CCDC92 CD55 CDC14A CDC14B CDC25B CDC45 CDH10 CEP72 CHRDL1 CHRNA9 CLDN15 CLEC16A CLN5 CNMD COPZ2 CORO1A COX7C CREB1 CRHR1 CRISP1 CTF1
CYP4F11 CYP51A1 DCAF10 DCAF11 DDX52 DFFB DICER1 DNAH6 DNAJC6 DUOX2 EDDM3B EGOT EHD2 EIF1AX ELSPBP1 EN1 ENPP1 EPS15 ERG ETHE1 FAM13B FBL FLJ42627 GATM GHR
GNAI3 GNB5 GOLGB1 GRID2 GRN GULP1 HADHA HBB HCG4B HIGD1B HIGD2A HLA-DRA HNRNPA3 HOMER2 HS3ST1 HSPH1 IQGAP1 ITGB5 ITGBL1 JMJD7 JUN LILRB3 LIMCH1 LOXL1 LSM14A
MAU2 MELK NFKBIA NKAPD1 NOX4 NPEPL1 NPY PAGR1 PAX4 PDE4DIP PIGB PKLR PKP3 PLCE1 PLEC PRCP PTGDR PTK2B PTPN22 RBM15B RPA1 RREB1 SKIC2 SLC14A2 SLC2A6
SNCA SORBS3 SOX11 SPACA9 SPAG7 ST8SIA3 STX1A SYNGR3 TAF4 TANK TCP11L1 TDRD3 TIMCC TMCC1 TMEM230 TMEM97 TRIM13 UBQLN2 WASHC3 WSB1

Down-regulated or lower (70):
AARS1, ACOT7, ACSL5, ACTB, ADRA1A, AFF1, ANO3, ANXA2P3, APBA2, ASAP3, ASGR2, AURKA, BCKDHB, CALM3, CAPN2, CAPNS1, CAPZB, CASP3, CBX8, CD14, CD24, CD86, CMPK1, CR2, DOK1,
FGF2, FKBP4, FRMPD4, GABRQ, GNA11, H2BC8, HRH3, HSPA13, IFRD2, IL16, IL1R1, IMPDH1, JADE2, KARS1, KCNK15, LILRB3, LSR, MMP1, MYL9, NIBAN1, NPEPL1, NRG1, NUS1P3, P4HA2, PAICS,
PAPPA2, PRKACA, PSMG1, PTPRK, RECK, RFX5, SMNDC1, TMEM242, TPD52L2, UBE3C, ZMYM2, ZNF783, ZNF787, ZNF79, ZNF839, ZNF862, ZNHIT2, ZNHIT3, ZNHIT6, ZP2

Gene set: CPC012 VCAP 24H-spb02303-10.0
